# CPC011 A549 6H-tegaserod-10.0

Organism: Homo sapiens
Source: Enrichr library LINCS L1000 Chem Pert
Set type: genes differentially expressed after treatment with a drug or compound
Resource: https://clue.io/

Up-regulated or higher (133):
- HOXA10 (homeobox A10)
- TMEM230 (transmembrane protein 230)
- ERG28 (ergosterol biosynthesis 28 homolog)
- HDAC6 (histone deacetylase 6)
- TPI1 (triosephosphate isomerase 1)
- CRIM1 (cysteine rich transmembrane BMP regulator 1)
- ITGA5 (integrin subunit alpha 5)
- CLDN7 (claudin 7)
- HLA-DRA (major histocompatibility complex, class II, DR alpha)
- CASP10 (caspase 10)
- IL22RA1 (interleukin 22 receptor subunit alpha 1)
- NR3C1 (nuclear receptor subfamily 3 group C member 1)
- MAP2K2 (mitogen-activated protein kinase kinase 2)
- FOXRED2 (FAD dependent oxidoreductase domain containing 2)
- NCR3 (natural cytotoxicity triggering receptor 3)
- DNMT3A (DNA methyltransferase 3 alpha)
- SLC27A3 (solute carrier family 27 member 3)
- RPA1 (replication protein A1)
- JUN (Jun proto-oncogene, AP-1 transcription factor subunit)
- FBXL12 (F-box and leucine rich repeat protein 12)
- CAP2 (cyclase associated actin cytoskeleton regulatory protein 2)
- ATXN2L (ataxin 2 like)
- ST8SIA3 (ST8 alpha-N-acetyl-neuraminide alpha-2,8-sialyltransferase 3)
- DLGAP4 (DLG associated protein 4)
- DCAF10 (DDB1 and CUL4 associated factor 10)
- ZNF83 (zinc finger protein 83)
- DNAJC6 (DnaJ heat shock protein family (Hsp40) member C6)
- HBB (hemoglobin subunit beta)
- DLEC1 (DLEC1 cilia and flagella associated protein)
- TRIM13 (tripartite motif containing 13)
- OR2B2 (olfactory receptor family 2 subfamily B member 2)
- PTK2B (protein tyrosine kinase 2 beta)
- DYNC2LI1 (dynein cytoplasmic 2 light intermediate chain 1)
- PPFIBP2 (PPFIB scaffold protein 2)
- RREB1 (ras responsive element binding protein 1)
- NAXD (NAD(P)HX dehydratase)
- IFNGR1 (interferon gamma receptor 1)
- CEP72 (centrosomal protein 72)
- KRT16 (keratin 16)
- CREB1 (cAMP responsive element binding protein 1)
- ABI3BP (ABI family member 3 binding protein)
- CLCNKB (chloride voltage-gated channel Kb)
- UTP14A (UTP14A small subunit processome component)
- CCR9 (C-C motif chemokine receptor 9)
- CHD8 (chromodomain helicase DNA binding protein 8)
- EI24 (EI24 autophagy associated transmembrane protein)
- XK (X-linked Kx blood group antigen, Kell and VPS13A binding protein)
- MTMR7 (myotubularin related protein 7)
- NPEPL1 (aminopeptidase like 1)
- GUCY1B1 (guanylate cyclase 1 soluble subunit beta 1)
- HMOX1 (heme oxygenase 1)
- CTRB2 (chymotrypsinogen B2)
- PKLR (pyruvate kinase L/R)
- ARL2BP (ARF like GTPase 2 binding protein)
- GULP1 (GULP PTB domain containing engulfment adaptor 1)
- BNIP3 (BCL2 interacting protein 3)
- PPARG (peroxisome proliferator activated receptor gamma)
- ASRGL1 (asparaginase and isoaspartyl peptidase 1)
- FAM184A (family with sequence similarity 184 member A)
- ANO10 (anoctamin 10)
- BTNL2 (butyrophilin like 2)
- MNAT1 (MNAT1 component of CDK activating kinase)
- B9D2 (B9 domain containing 2)
- CDH3 (cadherin 3)
- PTPN22 (protein tyrosine phosphatase non-receptor type 22)
- CMAS (cytidine monophosphate N-acetylneuraminic acid synthetase)
- MEIS3P1 (Meis homeobox 3 pseudogene 1)
- GPC1 (glypican 1)
- IGHM (immunoglobulin heavy constant mu)
- NOS3 (nitric oxide synthase 3)
- ABL1 (ABL proto-oncogene 1, non-receptor tyrosine kinase)
- ITGB5 (integrin subunit beta 5)
- CDC14A (cell division cycle 14A)
- ATP6V0E1 (ATPase H+ transporting V0 subunit e1)
- ANXA2P1 (annexin A2 pseudogene 1)
- L1CAM (L1 cell adhesion molecule)
- KDM4B (lysine demethylase 4B)
- CYSLTR2 (cysteinyl leukotriene receptor 2)
- FBXW10B (F-box and WD repeat domain containing 10B)
- KCNK1 (potassium two pore domain channel subfamily K member 1)
- C5 (complement C5)
- KIF15 (kinesin family member 15)
- BTF3P11 (basic transcription factor 3 pseudogene 11)
- CASP6 (caspase 6)
- PRNP (prion protein (Kanno blood group))
- ATP2B1 (ATPase plasma membrane Ca2+ transporting 1)
- ITGA6 (integrin subunit alpha 6)
- FBXO9 (F-box protein 9)
- REEP4 (receptor accessory protein 4)
- CCL25 (C-C motif chemokine ligand 25)
- NPM1 (nucleophosmin 1)
- ADH5 (alcohol dehydrogenase 5 (class III), chi polypeptide)
- CD44 (CD44 molecule (IN blood group))
- NOLC1 (nucleolar and coiled-body phosphoprotein 1)
- AKAP13 (A-kinase anchoring protein 13)
- ABI2 (abl interactor 2)
- ITGB6 (integrin subunit beta 6)
- CAPN10 (calpain 10)
- GABBR2 (gamma-aminobutyric acid type B receptor subunit 2)
- TJAP1 (tight junction associated protein 1)
- ASMTL (acetylserotonin O-methyltransferase like)
- AFF1 (ALF transcription elongation factor 1)
- KATNA1 (katanin catalytic subunit A1)
- ACTG1 (actin gamma 1)
- RPL39L (ribosomal protein L39 like)
- KCNA2 (potassium voltage-gated channel subfamily A member 2)
- GJB3 (gap junction protein beta 3)
- APEH (acylaminoacyl-peptide hydrolase)
- HNRNPA3 (heterogeneous nuclear ribonucleoprotein A3)
- RETREG2 (reticulophagy regulator family member 2)
- PTGDR (prostaglandin D2 receptor)
- ADCY2 (adenylate cyclase 2)
- BEX4 (brain expressed X-linked 4)
- ZNF821 (zinc finger protein 821)
- CLIP1 (CAP-Gly domain containing linker protein 1)
- LILRB3 (leukocyte immunoglobulin like receptor B3)
- NBR1 (NBR1 autophagy cargo receptor)
- CEP76 (centrosomal protein 76)
- ANP32A-IT1 (ANP32A intronic transcript 1)
- TAF4 (TATA-box binding protein associated factor 4)
- ARHGEF3 (Rho guanine nucleotide exchange factor 3)
- COL1A1 (collagen type I alpha 1 chain)
- CD33 (CD33 molecule)
- PHKB (phosphorylase kinase regulatory subunit beta)
- APMAP (adipocyte plasma membrane associated protein)
- MVB12B (multivesicular body subunit 12B)
- CCDC30 (coiled-coil domain containing 30)
- HSPA1L (heat shock protein family A (Hsp70) member 1 like)
- ELAVL1 (ELAV like RNA binding protein 1)
- NOTCH1 (notch receptor 1)
- CHRNA9 (cholinergic receptor nicotinic alpha 9 subunit)
- PPP1R14B (protein phosphatase 1 regulatory inhibitor subunit 14B)
- ATAD2 (ATPase family AAA domain containing 2)

Down-regulated or lower (48):
BAIAP3, DKC1, ANGPT2, CBX8, ARMH3, EVA1B, COG7, DAG1, BCAT1, CNPPD1, DUSP7, GATA3, CHERP, EGFR, FKBP4, COPB2, ERG, HSPA1A, KEAP1, CAPN6, PIK3R3, BMP2K, GTF2E2, EID1, FOS,
GABRR2, XBP1, NUS1P3, DOCK9, BLVRA, DHDDS, ARTN, B4GALT7, RPL3, KDSR, CCND3, GRB7, ELAC2, DENND6B, COL11A1, FMO2, CHST3, EED, SNHG20, SMC4, RECK, BMP1, ENO1
